Set: Brain Bulk Single-Cell Levels GSE79306 1
Species: Homo sapiens
Database: Enrichr library RNAseq Automatic GEO Signatures Human
Study: GSE79306
Set type: genes differentially expressed between conditions of a GEO RNA-seq study

Up-regulated or higher (250):
A2M, ABCA4, ABLIM3, AC090498.1, ADAM22, ADAMTS3, ADAMTS4, ADCY10P1, AFDN, AKAP11, AKAP13, ALDH1L2, AMOTL1, APLNR, APOE, APOL4, APOLD1, AQP1, AS3MT, ATF1, ATP2A3, BHLHE40, BMPER, BMPR1A, C1orf226,
C1QTNF3, C1QTNF4, C3, CA12, CALML4, CC2D2A, CCDC14, CDC42EP4, CDH11, CDH4, CEBPD, CEMIP, CFB, CH17-5A7.1, CHRD, CHRNA3, CLIC2, CLMN, CNTNAP1, CNTNAP3, COCH, COL11A2, COL3A1, COL5A2, COL6A3,
COL7A1, CPXM1, CSPG4, CXCL1, CXCL6, DDR2, DENND2A, DENND4A, DICER1, DISP2, DLL1, DOC2B, DOCK5, DOK4, DPEP2, DRAXIN, DTX4, ECM1, EEF1A1P14, EFNB1, EGFL8, EIF4EBP3, ELL2, EML2, EPHA4,
EPHX1, ERAP2, ESYT2, EXOC3L2, FAM124A, FBLN2, FHDC1, FLT1, FLVCR2, FOXS1, FRMD8, FSTL3, FTH1P11, GABPB2, GABRE, GADD45G, GBP4, GFPT2, GOLGA6L9, GPM6B, GPR68, GSTM2, HDAC4, HEATR5B, HEG1,
HIC1, HSPA12B, HSPA8P8, HSPB8, HYAL1, HYCC2, ID1, IER5L, IFI27, IFI6, IFIT3, IFITM1, IFITM2, IFITM3, IGFBP3, IL1R1, IRAG1, ITGA11, ITGA8, ITGA9, ITGAX, ITGB4, ITM2A, ITM2C, ITPR3,
JAK3, KCNN3, KDM1B, KDR, KIAA1755, KISS1, KLC1, KLF4, KLF8, LEPR, LHX6, LRP1, LRRC55, LYVE1, MAN1A1, MAN1C1, MAN2A1, MANEA, MAP1A, MAP2K6, MAP3K5, MCF2L, MDGA1, MFAP4, MMD,
MMP25, MT2A, MYORG, NAMPT, NCALD, NCOA1, NDRG1, NDRG2, NECAB3, NEK5, NF1, NHSL2, NKTR, NME5, NOS2, NOSTRIN, NPR1, NR3C1, NSG1, OAS1, OAS2, OLFML3, OMA1, PALD1, PALM,
PAPPA, PCDH7, PCDHGB2, PDGFRA, PDLIM1, PIGF, PKHD1L1, PLA2G6, PLAUR, PLVAP, PNISR, PPARGC1B, PTGS1, PTPRU, PYGL, QPRT, RAB31, RAB3B, RALGAPA1, RAP1GAP2, RBFOX2, RCAN1, RHOU, ROBO3, RP11-274B21.1,
RP11-512M8.5, RP4-706A16.3, RPGR, SDC3, SEC14L2, SELENOP, SERINC5, SERPING1, SLC26A2, SLC27A3, SLC2A11, SLC45A4, SLCO2A1, SMG6, SOCS3, SORBS1, SPOCK2, SRGAP2C, SSC5D, STARD8, STING1, SULT1A1, SYNE1, SYNGAP1, SYTL3,
TBC1D8B, TESC, TGFBI, THY1, TIMP3, TMC6, TNFRSF19, TNN, TNXB, TPCN1, TPD52L1, TRAC, TRIT1, TTYH2, UNC5B, VASN, VDR, WDR91, ZCCHC24, ZMIZ1, ZNF117, ZNF273, ZNF764, ZNG1B, ZRANB3

Down-regulated or lower (250):
HSPB1 CDC42EP1 CLEC14A CTD-2319I12.10 ARAP3 KCNJ15 FPGS FZD1 TRIM16 IL32 ECE1 CLIP2 PSENEN ARHGEF28 PRDX5 ELOVL1 PRICKLE1 PIM3 IRF6 IER3IP1 EIF4E2 GAB1 TIMM50 HERC3 ESM1
ESRRA MTX1 FAM171A1 POLR2J FILIP1L PTPRF TIE1 ARVCF SFXN3 RP11-762I7.5 ANP32A MEX3A IL17D HBEGF MFGE8 CCN1 ASPHD2 DBNDD1 PPP2R5B RPL18AP3 PDE3A EIPR1 RP11-73M18.2 SPRY2 AMOTL2
TMEM44 RNF103-CHMP3 ACTR1A MLYCD CTXN1 TXNDC17 RPS6KA6 BBC3 FABP4 DCAF12L1 CSGALNACT1 EIF2S3B RP5-1187M17.10 FABP5 CD2AP RPS28P7 FRMD6 ADGRE5 WASHC1 XPA RP11-693N9.2 ROBO4 RRAS DACH1 ELMO1
PDGFA STK38L HOXB7 TACSTD2 RP11-134F2.8 FOXC2 PGF FGFRL1 PWP2 GATA3 GDF3 KDM4A JAZF1 RPL7P9 E2F4 ZYX CCDC138 PAK4 TPD52 SAMD4A CDR2 TRBC1 PRKAA2 OCLN SMAD1
CHAC1 PCDH10 ITPRIPL2 MAPK11 RFTN1 RNF5 ARHGAP18 S100A16 RPL36A-HNRNPH2 KIF1C CASP10 CD151 UACA SERTAD4 ZNF496 CH507-9B2.9 EIF3F WNT9A PFKP FNBP1 RP11-544O24.2 CHRNA1 TCN2 CTSZ VEGFB
RGS3 MAGEH1 SYT1 TM4SF1 CDC42EP5 THBS1 AR NRARP TLE2 HHIP USP33 UBTD1 AC093616.4 TMC7 ATOSB AC018738.2 MZT2B CCNY COMT ESAM CERK EDN1 CTD-2192J16.22 CAPZB MERTK
RHOB SAMD5 MAP1S CAPN5 MMP1 WARS1 TPRG1L CCDC92 NOMO2 RCE1 RHOC RP11-345J4.5 MXRA7 ICAM2 EPHB1 MARCKS IRAK1 FBXO46 MAP4K2 TM6SF1 MOSPD3 NHERF2 VHL PCDHGB6 DUXAP9
ACTBP9 TNFSF15 CBS MVB12B HOMER3 GNG11 SORT1 RAPGEF1 APCDD1L CACFD1 ATP6AP1 ORAI2 HES2 BCL7B ANAPC11 TUBA1A CD93 NXN N4BP3 FBLIM1 FABP5P7 COX16 CDH5 ZC3H7B KRT10
IKBKGP1 SCHIP1 CLPTM1 IGFBP4 ECHS1 LRCH1 FADS3 SLC4A2 SEMA4C DRAM1 HS1BP3 CCDC80 AC002310.11 MRM2 HIRA RNF185 GNG10 SH3TC1 MTMR10 JAG2 NRN1 MAGED4 TSPO JUND ADARB1
CFAP20 INTS2 TEKTIP1 SCARF1 FBXO32 CD34 CD63 WFS1 RNASE1 RNPEPL1 TMEM11 SLX1B MARCKSL1 PDE7B KCTD17 RP4-756H11.5 BOK TMBIM1 NELFE VASH1 PTMS RAB40C BCAP29 DNASE2 STX3
